Gene set: Evaluation Eribulin Irinotecan Pediatric GSE146687 1
Species: Homo sapiens
Database: Enrichr library RNAseq Automatic GEO Signatures Human
Study: GSE146687
Set type: genes differentially expressed between conditions of a GEO RNA-seq study

Up-regulated or higher (250):
ABCA10, ABCA12, ABTB2, ACAD11, ACTA2, AEN, AFF3, AKR1C7P, ALOX5, AMZ2P1, ANKRA2, ANO9, ANXA1, APBB3, APLF, ARC, ARVCF, ASCC3, ASTN2, ATF3, ATP6V1E2, BAX, BBC3, BEST1, BHLHE41,
BLOC1S2, BTG2, C1orf226, CASP7, CCDC50, CCDC90B, CD70, CDC42BPG, CDIP1, CDKN1A, CEBPG, CELSR3, CEMIP2, CEP135, CEP85L, CES2, CES3, CFLAR, CLDN15, CLEC18B, CLIP1, CLIP4, COBLL1, COL5A3, COL7A1,
CPB2, CREB5, CXCL8, CYFIP2, CYLD, DDB2, DGKA, DHRS2, DNAH17, DNAJB5, DNAJB6, DNM3, DRAM1, DUSP14, DUSP16, DUSP8, EI24, EIF2AK3, ENOX1, EPS8L2, ETS1, ETV7, FAM169A, FAS, FAT1,
FBXL5, FBXO22, FBXO42, FDXR, FOSL2, GADD45A, GAL3ST4, GALNTL6, GAREM1, GAS2L3, GCC2, GDF15, GLS2, GPHN, GPR108, HDAC9, HHAT, HSD17B7P2, HSPA4L, HSPB8, IER5, IFRD1, IKBIP, IL32, IL7R,
ING3, INKA2, INPP5D, IQGAP2, ITGAM, JAG1, JUN, KAT2B, KL, KPNA1, KRT80, KRTAP5-2, LCAT, LCP1, LETM2, LIF, LOXL4, LPXN, LRRC37A11P, MAMDC2, MAMDC4, MAP2K3, MAP4K4, MAP4K5, MBNL2,
MCAM, MDM2, MICALL1, MICALL2, MSI2, NDUFAF6, NECTIN4, NFKB1, NFKB2, NFKBIB, NFYC, NLRX1, NOTCH1, NR1D1, NR1D2, NSF, NTPCR, NUP58, OCIAD1, OR7E122P, OR7E62P, PANK2, PARD6G, PAX5, PDGFC,
PER2, PHLDA3, PI4KAP2, PIDD1, PLA2G4C, PLK3, PLXNB1, PLXNB2, POLH, POMZP3, POPDC2, PPM1D, PPP2CB, PPP4R1L, PPP4R3A, PRICKLE2, PRKAB1, PRPF38B, PSMD12, PSTPIP2, PTP4A1, PTPN21, RABGGTA, RAD51C, RANBP3L,
RCAN1, RELB, RETSAT, REV3L, RGS12, RHOBTB2, RHOQ, RNF19B, RP11-160H12.3, RP11-467J12.4, RP11-55J15.2, RP11-58K22.2, RPL23AP82, RPS27L, RPS6KA1, RRM2B, RTN1, S100A2, SAMD4A, SAV1, SBF2, SCG2, SCHIP1, SCRIB, SERPINE1,
SERTAD2, SESN1, SESN2, SIK3, SINHCAF, SLC11A1, SLC12A4, SLC16A12, SLC30A1, SLC35G2, SLC3A2, SQSTM1, SRA1, SSUH2, ST6GALNAC2, STK17A, SYNGAP1, SYT12, TAB2, TBC1D22B, TBK1, TBX4, TFE3, TGM4, TIAM2,
TM7SF3, TMEM217, TMEM68, TNFAIP3, TNFRSF12A, TNFRSF9, TNIP2, TRAC, TRAF4, TRIAP1, TRIM22, TRIM55, TSC22D2, UACA, UNK, UTY, VWCE, XPC, YBX3, ZBTB21, ZBTB38, ZC3H7A, ZNF337, ZNF655, ZNF767P

Down-regulated or lower (250):
ABHD14A, ABHD14B, ABRAXAS1, AC004980.9, ACAA2, ACP6, ACSS2, ADCYAP1R1, ADD2, ADGRB3, ADGRG2, AKR1C1, AKR1C2, ALDH6A1, AMACR, AMPD2, AMPD3, ANGEL1, ANXA6, APEX1, ARB2A, ARL2BP, ASB9, ASIC1, ATP11C,
ATP2B4, ATP5F1A, ATXN7L3B, B4GAT1, BBX, BCAM, BIVM-ERCC5, BMERB1, BMF, BMP6, BRD3OS, BTF3, C1orf21, C2orf81, CAPRIN1, CBX8, CD109, CD46, CD81, CD99, CDC14B, CETN2, CLIP3, CNTN4, COL1A2,
COMMD9, COPG1, CORO2B, CPD, CPNE3, CREB3L4, CRTAP, CTAGE7P, CTDSPL, CTSF, CTSK, CUL4B, CUL7, CYBRD1, DBH, DCAF4, DDHD2, DENND11, DFFB, DHCR7, DHX40, DIPK1B, DKK3, DLG4, DNAJC19P9,
DNAJC4, DNMT3A, DPY19L3, EFNB3, EIF2A, EIF4B, ELP2, ENDOV, ERCC3, ERG28, ERGIC1, EXD2, FAM117B, FAM163B, FAM234B, FBLN7, FBXO25, FKBP10, FKBP9, FMNL3, FMOD, GALNT2, GLB1, GLG1, GLT8D2,
GOLM2, GRIN2D, GRK3, GSTM2, GSTM4, HADHA, HOXB3, HPDL, HS2ST1, HSPG2, HTR7P1, IDH1, IFT140, INSYN2B, IQSEC2, ITM2C, KANK2, KDELR1, KIZ, KREMEN1, L3MBTL3, LDLRAD4, LGI2, LMO2, LMO3,
LTA4H, LYL1, LYPD3, MAGED1, MAGEH1, MAML3, MATN2, MBLAC2, MEGF11, METAP2, MFAP4, MGST1, MIEF2, MMP15, MPP1, MRPS27, MSL3B, MTURN, NDRG3, NIPSNAP1, NOA1, NOB1, NSDHL, NUDT16, P3H1,
PABPC1, PABPC4L, PACSIN1, PAIP2B, PAPSS1, PAPSS2, PCDH8, PCDHB5, PDIA3, PDIA5, PEBP1, PEMT, PEX5, PFKM, PGD, PGRMC2, PIANP, PLA2G3, PLCD4, PLD2, PRAC1, PRDX4, PRKACB, PROKR1, PRRC1,
PRXL2A, QARS, RAB11A, RAB3B, RACK1, RASD2, RBAK, RBBP9, RBFOX2, RBM43, REEP1, RIOX2, RNASE6, RNF20, RPL7A, RPUSD4, RRBP1, RTKN, RTN4RL1, RUNX1T1, RWDD2A, SCP2, SCRN2, SEC24D, SEL1L,
SEMA6C, SERTM1, SH3BGRL, SHF, SHPRH, SLC25A3, SLC25A42, SLC66A3, SOX3, SPATC1L, SPHKAP, SPIN3, SSR3, ST6GALNAC6, STAT5B, SYK, TARS3, TAS1R1, TBC1D14, TCAF1, TFAP4, TFRC, TLE6, TMED3, TMEM9,
TMEM98, TMOD1, TNN, TOMM20, TPTE2, TRABD2A, TRAM1L1, TRIM13, TRIM6, TSPAN18, TSPAN3, TSPYL5, TXNRD3, USP30, VAV1, ZBTB14, ZCCHC24, ZFP28, ZIC2, ZNF277, ZNF354C, ZNF395, ZNF740, ZNF836, ZSCAN2
